Organism: Homo sapiens
Source: Enrichr library RNAseq Automatic GEO Signatures Human
Set type: genes differentially expressed between conditions of a GEO RNA-seq study

Up-regulated or higher (250):
AC009950.1, ADAMTS4, ADAMTS9, ADORA2A, ADORA2B, AK4, AL513412.1, ALKAL2, ANKRD33B, ANKRD9, APLN, ATF3, ATP1B1, ATP2A2, B4GALNT1, BACH2, BAMBI, BCL2A1, BCL2L11, BCL9, BHLHE41, BIRC3, BMAL2, BTG2, C11orf96,
C17orf58, C1QTNF1, C2CD4B, CABLES2, CACNA1F, CACNA1I, CALCA, CASP2, CBX2, CCL11, CCL2, CCL20, CCL7, CCN4, CCNE1, CCNE2, CD83, CDC25A, CDCA7, CDK5R1, CDT1, CENPV, CH507-9B2.1, CHAF1B, CHDH,
CHI3L2, CHRNA5, CISH, CLN6, COXFA4L3, CSF3, CSRP2, CTLA4, CXCL1, CXCL2, CXCL3, CXCL8, CXCR4, CYP27B1, CYP7B1, DERL3, DIPK2A, DONSON, DUSP2, DUSP5, EGR2, EGR3, EGR4, EHD1, ELOVL7,
EMP2, EPOP, ETS2, EZH2, FADS1, FAM111B, FAM124A, FLVCR2, FOS, FOSB, FOSL2, FOXA1, FZD5, GADD45A, GADD45G, GCH1, GJB2, GJC1, GNA15, GPR183, GPR3, GTPBP1, GUCY1A1, HAND1, HAS1,
HAS3, HES1, HILPDA, HIVEP3, HPDL, HUNK, ICAM1, IFNAR2, IGSF3, IL17RB, IL18R1, IL23A, IL24, IL6, INSIG1, IRX3, ISOC1, ITPRIPL1, KCNJ12, KISS1R, KLF9, KLHL23, LAD1, LDLR, LHX2,
LIF, LMCD1, LYPD6, MAP3K14, MAP3K8, MARCKSL1, MCM4, MEX3D, MFHAS1, MFSD2A, MLLT6, MTURN, MYB, MYBL2, MYO19, NAMPTP1, NASP, NCR3LG1, NETO2, NFATC1, NFKB1, NFKBIA, NFKBIB, NFKBIZ, NINJ1,
NR4A2, NR4A3, NRP2, NUP62, ORC1, PAQR4, PASK, PDE7A, PFKFB3, PHLPP1, PIGA, PIK3R3, PIM1, PIM3, PKLR, PLK2, PMAIP1, POLR1G, POU3F2, PRPS2, PTGER4, PTGFRN, RAD9A, RASL11B, RASSF5,
RDH10, RFX2, RGS16, RHEBP1, RHOQ, RP11-155G14.5, RP11-544O24.2, RP11-61L23.2, RPP25, RTN4RL1, S1PR3, SCD, SDF2L1, SERPINA1, SERPINA3, SERPINB4, SFMBT1, SFMBT2, SIRAL2, SIX2, SLBP, SLC12A7, SLC18A2, SLC1A3, SLC25A19,
SLC25A29, SLC2A1, SLC2A6, SLC39A14, SLC39A8, SLC41A1, SLC43A2, SLC46A1, SLC7A2, SLC8A3, SLCO2A1, SLCO4A1, SLCO5A1, SLFN11, SOCS2, SOD2, SPAG1, SSTR2, STAT3, STAT4, STAT5A, STOX1, STX11, TACSTD2, TFR2,
TGFB3, TGIF2, THAP2, TIPIN, TLCD3A, TMPO, TNC, TNFAIP2, TNFAIP3, TNFAIP6, TNFAIP8, TRAF1, TSLP, UHRF1, ULBP1, VASH2, WDR76, WNT1, WWC1, ZC3H12A, ZHX2, ZNF367, ZNF672, ZNRF2, ZNRF3

Down-regulated or lower (250):
CSDC2, ZMYND8, FGF1, TAOK3, CXXC5, KRTAP1-5, HSPA6, KIAA1217, ZHX3, AGAP12P, SMAGP, MICAL1, NMNAT2, PODXL, SAMD11, CDCP1, KCNK6, ABCC3, CPEB1, GDF15, SNX21, SH3BP5L, SFXN3, HEMK1, EXTL1,
RACGAP1, KANK1, PRR12, APPL2, STX1A, KCNC4, IRF6, AL136097.1, TRAM2, ADORA1, NPR3, SAMD9, ELFN1, GEMIN2, DSTYK, FSCN1, MMRN2, WDFY2, ZNF625-ZNF20, CTA-963H5.5, SPTBN4, F2RL1, PIK3CD, CLMB, PSG1,
PTGS1, HSD3B7, KANK4, AHNAK2, DGKA, NFX1, TP53, RFX8, KIAA1549L, ADGRG1, ABLIM3, PTK2B, RIN1, VEGFC, MAB21L1, S1PR1, ELFN2, CCDC9B, LURAP1L, GALNT15, CDA, ACVRL1, LMNA, PEAR1, AXL,
F2RL2, TRIM46, SYNJ2, NR2F2, SLC14A1, LPCAT4, EDA2R, ARHGAP27, ISLR2, PHLDA3, RHOJ, MARCHF4, TTC8, NREP, SOX7, SEMA7A, RIPK4, ATP2C2, CLDN4, OTUB2, DCP1B, ZMYM3, RP11-106M3.2, ID3, ATP13A2,
ANXA10, NSUN5P1, SPRY4, RIMBP3, RARG, RPSAP52, PLEKHG5, SLC16A5, AJUBA, CEMP1, TOM1L2, OSBPL7, FBXL2, AP003419.11, PAQR5, ADAMTS1, ATOH8, TARS2, PXN, ZNF671, KCTD16, KRT19, TMEM204, TSNAXIP1, ETFBKMT,
RAC2, BCAR3, VASN, CARD10, GTF2IRD1, CH17-264B6.4, CAMTA2, STK10, CALHM2, RIN2, ZNF763, KLC4, RIPOR2, RECQL5, TOR4A, MYADM, KLF7, WNT7B, BCL9L, RRAD, EGFL8, ERMAP, SLC4A8, UNC5B, GDF5,
C1QTNF6, THBD, JHY, H2AC18, MUC12, TBC1D2, TM4SF20, PPP1R3C, PAN2, ZMIZ1, AHNAK, SMAD3, MRPS36P1, RP4-539M6.19, PSG2, ADCY7, TGFB1, TRIM38, SMIM29, TCP11L2, DPF3, DKK1, STK17A, TBKBP1, RGS4,
MLPH, ZNF365, MYPN, TRERF1, RHBDF1, TNK2, ZSCAN26, SYNC, ATOSB, CCIN, NTSR1, NET1, STRA6, ARHGAP22, ACVR1, TGFB1I1, SELPLG, SPHKAP, AC004231.7, SLC26A11, GCKR, ORAI3, DAB2, KRT16, NHERF2,
KLF6, PLEC, ALX4, PLEKHG4, TBX5, PGPEP1, FGF16, LY6G5C, ANXA1, NGEF, MEAK7, PIP4P2, TOX2, C11orf68, SHC4, PTHLH, FAM180A, HSPA7, EMP1, MN1, PRAG1, ATP2B4, MAP1A, TXNIP, F2R,
TMEM158, BCL6, BMPER, ID1, SUOX, IRF9, ADCY4, IL17RE, PGBD3, MXRA8, SH3BP4, KCNN4, PSD4, SGK1, RGMB, AC002398.9, PSG5, NYNRIN, SYTL5, ITGA3, FAM167A, OSBP, MIEF2, GIPR, MALL

Set: Toxoplasma Cyclin Myr1-Dependent Hce1 GSE122786 3
Study: GSE122786
